Gene list: BRD-K42650945
Species: Homo sapiens
Database: Harmonizome dataset LINCS L1000 CMAP Chemical Perturbation Consensus Signatures
Set type: small molecule perturbation
Association: gene-small molecule associations by differential expression of gene following small molecule perturbation
Measurement: gene expression by L1000 assay

Increased expression (144):
HMGN4, NIPSNAP2, CSN2, ITGBL1, VEGFC, KATNBL1, PFN2, TMX1, SMAD2, BICC1, DPY19L4, RASSF9, HAS2, DCUN1D1, GALNT1, PSMG2, SNAI2, VRK1, E2F3, WFDC2, GCLC, ENTPD3, UFL1, MUC16, TACSTD2,
SRBD1, STAU2, EOGT, LRRC40, WEE1, RBBP8, MAD2L1, PTGIS, SIPA1L1, EHF, CCT6B, DUSP4, GNG10, ENPP1, OPA1, SIRT5, FGL1, TCEAL4, ANXA4, FGGY, GAS1, KRCC1, THAP12, FBXL4, TOPBP1,
TPM1, OXCT1, S100A2, TSPYL1, CPOX, MED4, FAM149A, MEAF6, IL21, DIMT1, SHANK2, LMF1, CHST2, KRT23, AZF1, KYAT3, ID4, NME5, ABCC4, PTPN12, APPL1, SMS, SEH1L, AMOTL2, CNKSR1,
ARFIP1, PSMA2, RNF146, ZNF135, TMEM106B, MR1, MEAK7, KPNA3, RAB28, CDKN2AIP, SOS2, LRRC15, IBTK, MXRA5, CYP2E1, PDE10A, FHIT, NAB1, LXN, KRT5, ANP32E, ANXA7, CCN4, C5, BCL7B,
ELF3, CDC14B, SPART, SLC30A9, PPP4R1, ORAI3, CP, CLEC5A, KRT17, RMI1, ANKRA2, UPK2, TCF4, DNAI7, TECPR2, GPX2, HGFAC, TBL1Y, H6PD, MACROD1, CLEC7A, ZFAND1, VAPA, TMEM80, TRDMT1,
NFAT5, CCDC90B, API5, ACVR1, AGTR1, IRS1, HBD, PRKCI, PIR, PHLDA1, LTBP1, SLC39A6, S100A6, TMOD1, LSM6, PARP3, PAX2, DUOX1, STK17B

Decreased expression (217):
EIF3K, SSTR2, ABHD4, ATXN7L3B, ACTMAP, MYBL2, ROGDI, DGAT1, MBOAT7, PSMC4, OGFR, EXO1, CYTH4, ACE, WAS, LAMA3, SACK1E, U2AF2, CS, JOSD1, SUPT6H, APLP1, RBM42, SNRPA, MEP1A,
DDX27, ARVCF, PLD3, BAG3, SULT4A1, RHOG, LZTR1, MTMR14, CLSTN2, NT5DC2, MAST2, CTSA, ATF4, FKBP4, NAALAD2, HSPB1, BAZ1B, ARMC7, ZNF384, ATP6V0C, IGFLR1, KPTN, SLC8B1, UAP1L1, MUC3A,
EFNB1, PRKRIP1, MUC2, ANKRD40CL, EEIG1, SLC28A2, GDPD2, FNTB, ERC2, CHGB, HNF4G, CBX4, TPH1, MLNR, MAPRE2, MYO7A, PI4KA, PTOV1, FABP2, CSF1R, CLSTN1, HIVEP3, UBAP2L, NPDC1, NPTX2,
ACOT7, CLPTM1, CRYBB1, SLC18A2, LIN37, MKI67, ST6GALNAC4, SRRT, MYO1A, BSG, HPCAL1, CACTIN, KLHL18, SZRD1, DNAJA1, NHERF1, OAZ1, PKMYT1, XRCC6, ZNF335, TRNAU1AP, PIP4K2B, TOMM40, TRPM4, HDHD5,
ACVR1B, SLC30A3, DTX3, AAAS, MUC6, TLE3, EPHA5, SIX6, ZNF324, DMWD, IL17RA, SGTA, WDR62, SRPK3, SI, SNAP29, H2BC17, ADRM1, UTP6, MARS1, GMPPA, LSG1, RPS9, CNGA3, B4GAT1,
KDELR1, ARPC5L, IL1R2, HSP90B1, GPI, ABCD1, NUCB1, EFNA3, NCAPH, SNX11, COL4A2, NKAIN1, ALDH2, CDC6, TNFRSF11A, HYOU1, ATP1A3, B3GALT1, ADTRP, GNAI2, KCNN1, HLA-G, CLCA1, MED9, SART3,
WDR55, TRIM15, TXN2, SLC5A6, GUCY2C, COX6B1, ATP13A2, AP1B1, SLC19A3, BAIAP3, NAPA, PPIP5K1, PPP2R5B, PPP2R5D, USH1C, PAQR5, RANGAP1, RAB3A, MAPK11, FOXL1, POLD1, TFAP2B, SNHG3, SLC25A1, LMBR1L,
PIAS1, MARK4, EPHB4, OLFM1, SSBP3, POLR2I, GRIK5, GAP43, PREB, TMEM164, SDHAP1, CAPZB, SCAMP5, BCO1, CRELD2, SRP14, PRKCA, RAB4B, GCAT, SPC25, TACR2, ATP5F1B, HJURP, BICRA, SGSM3,
COPG1, STARD8, TRIM36, SLC1A4, SUPT5H, ACO2, ACLY, IRF8, RNF130, ZC3H3, FTSJ3, ATOH1, CASZ1, EFHD2, GRK5, LMF2, CDC25C
